Organism: Homo sapiens
Source: Harmonizome dataset CM4AI KOLF21J CRISPRi Gene Perturbation Atlas
Set type: gene perturbation
Association: gene-gene perturbation associations by differential expression of gene A following perturbation of gene B
Measurement: gene expression by RNA-seq

Increased expression (240):
HRH1, MEIKIN, KLRF1, CFAP45, GLUD2, DGAT2L6, MAGEC3, DBH, EGR2, ZNF467, ST18, SLC26A4, SYTL5, SLC5A1, ROPN1, CD86, TLE6, VIT, C4orf17, IRF5, NPAP1, SLC28A1, BTNL8, PTPN20, CCDC78,
ADGB, GALNT17, H3-3A, DTNA, ZNF843, PHOX2A, ART4, PLCD4, THEMIS, ZNF821, TAOK1, TRPM7, RGPD4, ELF5, GMFG, TMEM176B, ATP6V1F, LACTBL1, CD5, C3orf52, SELPLG, CARD18, LAX1, MYO7B, CHRND,
TNFRSF9, TCHH, HGD, PTH2, PAX7, LYVE1, SULT1A4, GJB1, UGT1A8, OPRL1, TSGA13, CA1, TRIM15, SH2D6, SPINK6, TCAF2, WDR89, FAM221B, KCNJ8, SPMIP7, RAB38, GATA6, OSTN, SYT15, DLK2,
CATSPERH, SCEL, RNF144A, SAMD11, VCX3A, TMEM196, PDC, FIMP1, OR2I1, PRR20G, WASL-DT, MSANTD5, KNL1, SGO2, VSIR, HAO2, UNC93A, OR51E2, PTCHD3, MYOT, SERTAD1, DMPK, OAS1, PCDHA7, CD300LG,
TBX20, MEP1A, NRN1, GJA9, GPR75, AMBP, DAO, ANXA10, PRR18, NHLRC4, NHLRC1, DMBX1, MEX3B, CACNA1S, CXCL17, MSX2, C10orf62, SLPI, FOLR1, IL12A, BTNL2, QNG1, ADAM2, HPX, F2RL3,
SLC6A13, CLEC4D, MAMLD1, MAB21L1, POF1B, CDC20B, LRTM2, CHRFAM7A, LRRC32, GP1BB, RPA4, A3GALT2, FNDC1, CKLF, RGS13, SUPT20HL1, CGB2, IFNL4, WNT7B, SLC17A2, SLC17A1, COL14A1, SRD5A2, FCER1G, VMO1,
CCDC175, LRRC24, DMRTB1, C22orf31, EOMES, C1orf185, CCL17, VWA3B, KLK9, TPPP2, TRIM7, NKX6-2, ZNF384, KCNA7, LMX1A, GSDMC, PRSS57, PTGDR, LRRC34, AGBL4, MPO, BPIFC, HLA-DPA1, IFITM10, ANGPTL6,
PITX1, ANGPTL3, ETV6, AOC1, AIPL1, PSEN1, SPAG8, CYGB, RBP4, FOXP3, GRAP2, PIK3R6, ANKRD33, MC5R, PNOC, MISP, CRYGN, LPAR5, B3GNT3, IL2RB, SUN3, PLGLB1, VSX1, SLITRK1, TAS2R19,
CYP2C19, ATL3, VASH1, SAMD3, HPS5, OCLN, COPS4, CYP2R1, SLC16A14, AHSP, SOX9, HCN1, C1D, MBOAT1, SMAD6, FHOD3, DAB1, PTPA, SRGAP2, BCAP29, TCP11L1, ANKS1A, DSC2, RPS17, SORD,
AVPI1, MTLN, SPART, MED9, COMMD2, LSM7, CLUH, CIDEB, DPF2, SBF1, PPP2R3A, UBE2T, COL1A2, SNRNP27, GSTM3

Decreased expression (115):
ART3, CLASRP, DSCAM, U2SURP, DEGS2, SLC35D1, C1orf52, CCNE1, MEOX2, METTL24, R3HDM1, SHE, CHTF8, LYST, PLSCR2, RFFL, ZNF114, SIPA1, TRMT6, RBM12, HIPK3, RHD, GRHL3, CORO7, ATF6,
CENPW, TXNDC15, LRRIQ1, RFK, CDC42EP5, SMAP2, ERN2, TRIM72, TRPV1, IFT81, BAAT, BRMS1L, RBM42, PARP10, UNC5D, CEP120, LHX8, SEC16A, SYNM, USP7, CRPPA, ACTA2, CLCNKA, IFI16, GLOD4,
KIRREL1, SCIMP, MMP28, BRD3OS, DBT, MPP2, SIPA1L1, RAB10, GJA4, PGBDF, C2orf72, DNAI7, KY, PON1, NPFF, CTXND1, RNF227, STX11, H3C13, EXOC3L1, CNTFR, ZFP57, PNPLA3, MTMR11, PRSS36,
LCNL1, FGF7, SERPIND1, KRTAP13-4, ANKRD30A, RP1, DDX4, SLCO1C1, AGR2, RBSN, EVPL, HSD17B14, FAM216B, KCNA5, RGL4, FRMPD1, COX5A, SH2D7, HK3, CXCR2, WDR5B, SPMIP8, DIS3L, HSD17B7, EPS8L2,
ABHD12, RRP15, USHBP1, TRO, PDGFD, CCDC112, CNBD1, SRI, NDUFAF4, ADAMTS4, PFDN5, CDC42SE2, COL9A1, NDUFA8, EIF2S1

Gene set: MGA
MGA, MAX dimerization protein.  (NCBI Entrez Gene Database, 23269)
